# CPC006 NCIH2073 6H-wortmannin-10.0

Organism: Homo sapiens
Source: Enrichr library LINCS L1000 Chem Pert
Set type: genes differentially expressed after treatment with a drug or compound
Resource: https://clue.io/

Up-regulated or higher (78):
AAGAB AAK1 ABCB6 ABHD6 ABI2 ABLIM1 ACTB ADCYAP1 AGO2 AKIRIN2-AS1 ALDOAP2 ARG2 ARID5B ATP6V0A1 BAIAP2 BCL10 BICRAL BUB1 C1orf54 CALCRL CBLL1 CCDC198 CCKAR CCKBR CDC20
CFH CLDN7 COL14A1 COL4A3 CRBN CREB1 CSTF2 DACT1 DAPK1 DEXI DIAPH1 DNAH6 DPM2 DPY19L4 EDEM2 FERMT2 FOXI1 GPER1 GTF2H2B GTF3C5 H2BC21 HERC5 IQCH ITGA2B ITM2B
KIAA0753 KIF18B KIF2C LEPR MAB21L1 MYDGF NOS3 NPRL3 NR0B1 NR0B2 PHKB PIK3R3 PLGRKT PPID PTK2B PTPN13 RAP1GAP RASGRP2 RTF1 SHTN1 SOS2 SPAG7 STK10 SYK TBC1D1
UBR5 UTP25 XBP1

Down-regulated or lower (116):
- ABCG1 (ATP binding cassette subfamily G member 1)
- ACRV1 (acrosomal vesicle protein 1)
- ADCK2 (aarF domain containing kinase 2)
- ADI1 (acireductone dioxygenase 1)
- ADRB2 (adrenoceptor beta 2)
- ALAD (aminolevulinate dehydratase)
- ARIH2 (ariadne RBR E3 ubiquitin protein ligase 2)
- ASTN1 (astrotactin 1)
- ATP2C1 (ATPase secretory pathway Ca2+ transporting 1)
- ATP8B2 (ATPase phospholipid transporting 8B2)
- AURKA (aurora kinase A)
- B3GALT1 (beta-1,3-galactosyltransferase 1)
- BATF (basic leucine zipper ATF-like transcription factor)
- BNC2 (basonuclin zinc finger protein 2)
- BSPRY (B-box and SPRY domain containing)
- BTD (biotinidase)
- CABIN1 (calcineurin binding protein 1)
- CALB1 (calbindin 1)
- CAMK2A (calcium/calmodulin dependent protein kinase II alpha)
- CASD1 (CAS1 domain sialic acid O acetyltransferase 1)
- CCL4 (C-C motif chemokine ligand 4)
- CDC14B (cell division cycle 14B)
- CFLAR (CASP8 and FADD like apoptosis regulator)
- CHD7 (chromodomain helicase DNA binding protein 7)
- CHRNA2 (cholinergic receptor nicotinic alpha 2 subunit)
- CLEC7A (C-type lectin domain containing 7A)
- CLUL1 (clusterin like 1)
- CNGB3 (cyclic nucleotide gated channel subunit beta 3)
- COBLL1 (cordon-bleu WH2 repeat protein like 1)
- CORO1A (coronin 1A)
- CSGALNACT2 (chondroitin sulfate N-acetylgalactosaminyltransferase 2)
- DCTN3 (dynactin subunit 3)
- DNAI2 (dynein axonemal intermediate chain 2)
- DNM1L (dynamin 1L)
- DPF2 (double PHD fingers 2)
- DRAM1 (DNA damage regulated autophagy modulator 1)
- DSG2 (desmoglein 2)
- DUSP4 (dual specificity phosphatase 4)
- EDA (ectodysplasin A)
- EED (embryonic ectoderm development)
- EIF5A (eukaryotic translation initiation factor 5A)
- ELF5 (E74 like ETS transcription factor 5)
- ENPP1 (ectonucleotide pyrophosphatase/phosphodiesterase 1)
- ESRRA (estrogen related receptor alpha)
- FAM135A (family with sequence similarity 135 member A)
- FASTKD1 (FASTK mitochondrial RNA regulator 1)
- FGFR2 (fibroblast growth factor receptor 2)
- GABRE (gamma-aminobutyric acid type A receptor subunit epsilon)
- GALE (UDP-galactose-4-epimerase)
- GDI2 (GDP dissociation inhibitor 2)
- GM2A (ganglioside GM2 activator)
- GNPDA1 (glucosamine-6-phosphate deaminase 1)
- GRB7 (growth factor receptor bound protein 7)
- HOXB8 (homeobox B8)
- IGF2R (insulin like growth factor 2 receptor)
- IGFBP1 (insulin like growth factor binding protein 1)
- IGHM (immunoglobulin heavy constant mu)
- IL1R1 (interleukin 1 receptor type 1)
- IL27RA (interleukin 27 receptor subunit alpha)
- INPP1 (inositol polyphosphate-1-phosphatase)
- IPO13 (importin 13)
- ITCH (itchy E3 ubiquitin protein ligase)
- ITGB4 (integrin subunit beta 4)
- JMJD7 (jumonji domain containing 7)
- KIF14 (kinesin family member 14)
- LDB3 (LIM domain binding 3)
- LINC01565 (long independently transcribed non-coding RNA 1565)
- MELK (maternal embryonic leucine zipper kinase)
- MPP3 (MAGUK p55 scaffold protein 3)
- NALF2 (NALCN channel auxiliary factor 2)
- NOLC1 (nucleolar and coiled-body phosphoprotein 1)
- NPEPL1 (aminopeptidase like 1)
- PKLR (pyruvate kinase L/R)
- PLP1 (proteolipid protein 1)
- PLS3 (plastin 3)
- PLSCR2 (phospholipid scramblase 2)
- PLXDC1 (plexin domain containing 1)
- PLXNA1 (plexin A1)
- PODXL (podocalyxin like)
- POLB (DNA polymerase beta)
- PPP1R13L (protein phosphatase 1 regulatory subunit 13 like)
- PPP1R14B (protein phosphatase 1 regulatory inhibitor subunit 14B)
- PPWD1 (peptidylprolyl isomerase domain and WD repeat containing 1)
- PRL (prolactin)
- PRX (periaxin)
- PYGL (glycogen phosphorylase L)
- RAI14 (retinoic acid induced 14)
- REEP4 (receptor accessory protein 4)
- RFPL2 (ret finger protein like 2)
- RFX1 (regulatory factor X1)
- RIGI (RNA sensor RIG-I)
- RIMS2 (regulating synaptic membrane exocytosis 2)
- RNASEH2A (ribonuclease H2 subunit A)
- RPA1 (replication protein A1)
- RPL18 (ribosomal protein L18)
- RREB1 (ras responsive element binding protein 1)
- SERPINB13 (serpin family B member 13)
- SERPINB3 (serpin family B member 3)
- SIKE1 (suppressor of IKBKE 1)
- SLC22A1 (solute carrier family 22 member 1)
- SLC29A1 (solute carrier family 29 member 1 (Augustine blood group))
- SLC35E2A (solute carrier family 35 member E2A (pseudogene))
- SLC35F2 (solute carrier family 35 member F2)
- SLC38A6 (solute carrier family 38 member 6)
- SNAPC3 (small nuclear RNA activating complex polypeptide 3)
- SOD2 (superoxide dismutase 2)
- SOX11 (SRY-box transcription factor 11)
- SPINK2 (serine peptidase inhibitor Kazal type 2)
- SRC (SRC proto-oncogene, non-receptor tyrosine kinase)
- SRPK3 (SRSF protein kinase 3)
- SSTR3 (somatostatin receptor 3)
- STMN1 (stathmin 1)
- TMCO1 (transmembrane and coiled-coil domains 1)
- TMEM109 (transmembrane protein 109)
- TSPAN3 (tetraspanin 3)
- ZNF586 (zinc finger protein 586)
